Gene set: S0-EE-YAXR_0.1uM
Species: Homo sapiens
Database: Harmonizome dataset NIBR DRUG-seq U2OS MoA Box Gene Expression Profiles
Description: Dose=0.1uM, 6-Nonylpyridine-2,4-diol, GPR84 agonist;Potent GPR84 Agonists targeting GPR84 (Novartis, 127045422)
Link: https://pubchem.ncbi.nlm.nih.gov/compound/127045422
Set type: drug perturbation
Association: gene-drug perturbation associations by differential expression of gene following drug perturbation
Measurement: gene expression by RNA-seq

Increased expression (86):
- BUD31 (BUD31 spliceosome associated protein)
- RPS5 (ribosomal protein S5)
- RPS15 (ribosomal protein S15)
- TAGLN (transgelin)
- ROMO1 (reactive oxygen species modulator 1)
- NDUFA11 (NADH:ubiquinone oxidoreductase subunit A11)
- RPL37A (ribosomal protein L37a)
- UBC (ubiquitin C)
- DDTL (D-dopachrome tautomerase like)
- SNRPB (small nuclear ribonucleoprotein polypeptides B and B1)
- RPS27 (ribosomal protein S27)
- NDUFB10 (NADH:ubiquinone oxidoreductase subunit B10)
- TBCB (tubulin folding cofactor B)
- FAU (FAU ubiquitin like and ribosomal protein S30 fusion)
- GAPDH (glyceraldehyde-3-phosphate dehydrogenase)
- BLVRB (biliverdin reductase B)
- MYL12B (myosin light chain 12B)
- ATOX1 (antioxidant 1 copper chaperone)
- MICALL1 (MICAL like 1)
- MLF2 (myeloid leukemia factor 2)
- BOP1 (BOP1 ribosomal biogenesis factor)
- TAGLN2 (transgelin 2)
- RPL18A (ribosomal protein L18a)
- RPL18 (ribosomal protein L18)
- NDUFA9 (NADH:ubiquinone oxidoreductase subunit A9)
- FBXW5 (F-box and WD repeat domain containing 5)
- P4HB (prolyl 4-hydroxylase subunit beta)
- SIGMAR1 (sigma receptor chaperone 1)
- PPIAP39 (peptidylprolyl isomerase A pseudogene 39)
- KRT17 (keratin 17)
- TIMM17B (translocase of inner mitochondrial membrane 17B)
- PSMB6 (proteasome 20S subunit beta 6)
- MFGE8 (milk fat globule EGF and factor V/VIII domain containing)
- TNNT1 (troponin T1, slow skeletal type)
- MRPL13 (mitochondrial ribosomal protein L13)
- UNC13D (unc-13 homolog D)
- RPS29 (ribosomal protein S29)
- UQCC3 (ubiquinol-cytochrome c reductase complex assembly factor 3)
- KRT18 (keratin 18)
- HSPB1 (heat shock protein family B (small) member 1)
- COX6B1 (cytochrome c oxidase subunit 6B1)
- COX8A (cytochrome c oxidase subunit 8A)
- RPLP2 (ribosomal protein lateral stalk subunit P2)
- NDUFA13 (NADH:ubiquinone oxidoreductase subunit A13)
- PTGES2 (prostaglandin E synthase 2)
- NF2 (NF2, moesin-ezrin-radixin like (MERLIN) tumor suppressor)
- ATP5MF (ATP synthase membrane subunit f)
- EIF5AL1 (eukaryotic translation initiation factor 5A like 1)
- HDGF (heparin binding growth factor)
- PYCR1 (pyrroline-5-carboxylate reductase 1)
- PAFAH1B3 (platelet activating factor acetylhydrolase 1b catalytic subunit 3)
- RPS7 (ribosomal protein S7)
- HMGA1 (high mobility group AT-hook 1)
- GSTP1 (glutathione S-transferase pi 1)
- UQCRFS1 (ubiquinol-cytochrome c reductase, Rieske iron-sulfur polypeptide 1)
- IMPDH2 (inosine monophosphate dehydrogenase 2)
- IFITM3 (interferon induced transmembrane protein 3)
- PGRMC2 (progesterone receptor membrane component 2)
- HSPA4 (heat shock protein family A (Hsp70) member 4)
- YDJC (YdjC chitooligosaccharide deacetylase homolog)
- UQCR11 (ubiquinol-cytochrome c reductase, complex III subunit XI)
- OLFML3 (olfactomedin like 3)
- PSMB3 (proteasome 20S subunit beta 3)
- DMKN (dermokine)
- TOMM40 (translocase of outer mitochondrial membrane 40)
- POLR2E (RNA polymerase II, I and III subunit E)
- TNNI3 (troponin I3, cardiac type)
- ZFPM1 (zinc finger protein, FOG family member 1)
- PPDPF (pancreatic progenitor cell differentiation and proliferation factor)
- ZNRD2 (zinc ribbon domain containing 2)
- MYL2 (myosin light chain 2)
- YIF1A (Yip1 interacting factor homolog A, membrane trafficking protein)
- SHISA5 (shisa family member 5)
- SNRPD2 (small nuclear ribonucleoprotein D2 polypeptide)
- LMNA (lamin A/C)
- AGTRAP (angiotensin II receptor associated protein)
- PLEC (plectin)
- TMEM9 (transmembrane protein 9)
- MAP7D1 (MAP7 domain containing 1)
- CBX1 (chromobox 1)
- HSD17B10 (hydroxysteroid 17-beta dehydrogenase 10)
- TRIM15 (tripartite motif containing 15)
- RPL15 (ribosomal protein L15)
- TIMM13 (translocase of inner mitochondrial membrane 13)
- BRCA1 (BRCA1 DNA repair associated)
- IPO4 (importin 4)

Decreased expression (63):
DHRS2, ACTG1, EIF1, FTH1, TPT1, LTAP1, PPM1G, NFKBIA, ITGAE, JTB, SUMO2, RPS28, TXNDC5, HNRNPA2B1, LAMTOR5, TMEM98, RPL27A, PKM, NTAN1, RPL4, WDR45B, LRRC37B, MAGED1, ERH, DPH3,
RPS20, CDK4, NENF, RAB43, EIF4G2, TMEM230, FSTL1, SLC66A2, RPS8, TRIR, MCM3, RNF34, NME1-NME2, STMN1, RPL10A, C1orf174, ID1, STAMBP, MTCH1, SMIM8, HDAC1, FAM168B, FEN1, PCLAF, CCN2,
TAF9, AKR1B1, TARDBP, IMMT, ILF2, TRIM39, ACTN1, CANX, PABPC4, ATP6V0C, GLRX5, PPM1D, RUFY1
